Gene set: ZSCAN2
Species: Homo sapiens
Database: Harmonizome dataset CM4AI KOLF21J CRISPRi Gene Perturbation Atlas
Description: zinc finger and SCAN domain containing 2. The protein encoded by this gene contains several copies of zinc finger motif, which is commonly found in transcriptional regulatory proteins. Studies in mice show that this gene is expressed during embryonic development, and specifically in the testis in adult mice, suggesting that it may play a role in regulating genes in germ cells. Alternative splicing of this gene results in several transcript variants encoding different isoforms. [provided by RefSeq, Jul 2008] (NCBI Entrez Gene Database, 54993)
Set type: gene perturbation
Association: gene-gene perturbation associations by differential expression of gene A following perturbation of gene B
Measurement: gene expression by RNA-seq

Increased expression (220):
NPPA, VXN, GADL1, SP7, TAF7L, MAL, CLEC19A, CAPN14, ACKR1, TLR1, LY86, GPAT2, DRC7, LYPD5, TMPPE, FKBP1C, VWA3B, LVRN, HBZ, UCN, SLC26A1, ADGRE1, OR51A7, CABP4, MAP3K7CL,
SLC6A4, BHMT2, MPO, FOLR1, SLC25A41, MS4A6E, FPR1, FRMD7, PVRIG, SCGB3A1, OR2A42, DNASE1L2, CXCL1, OR2AJ1, TAL1, SHCBP1L, GYPB, ADH1A, SULT1A4, GFAP, SLC16A6, PAX5, OR10A6, C8orf74, AFM,
AZGP1, PEAR1, CCL3L3, MS4A18, SLFN14, WASL-DT, STING1, SELE, PCDHGA9, PROP1, SCEL, VN1R2, CXCL13, CEACAM8, ANGPTL8, DERPC, CCDC198, ANKRD42-DT, ZNF593OS, H3C13, LY6L, EZHIP, TMEM270, CHCT1, TAFA3,
SLC2A2, CSNK2A2IP, SLC25A2, PRR18, KCNT1, C1QTNF9, ZNF575, CBLN3, DSG1, TRIM67, KLHL33, RASAL3, SPDYC, NR0B1, BDKRB1, SPATA25, ROPN1, TAS1R2, IL1RN, BLNK, PGA5, SAA4, DTHD1, OXGR1, CYP4F22,
POTEF, MT1M, HUS1B, C4BPA, SLX1A, PATE2, MMP13, DRD5, IFNL4, GPR179, P2RY10, CSF3R, GOLGA6B, FATE1, MR1, S100A14, CCL27, CLRN2, MAGEA2B, GAL3ST2, ONECUT3, GML, RORC, FCN1, AGR3,
ZC3H11B, ART1, NPC1L1, SLC39A12, P2RX2, COL6A5, RXRG, FGF7, NTN5, PYHIN1, HIC1, RGS4, RNASE6, PITX1, FCGR3A, UBE2NL, ISL1, MB, RBBP8NL, ITIH6, ANG, C10orf90, ENY2, ITM2B, BCL2L13,
MMP11, ADAMTS12, COL15A1, TRAF7, DIMT1, PDE11A, PTGES3, KIF3B, SRP9, HMGB1, RIMS2, SMARCD1, SLC35D3, SPINK1, UBE2M, CYP27C1, NR4A2, NIT2, SNRPA, TMTC3, IFT57, RB1, PPP1R1C, SETMAR, HS6ST2,
AP2M1, CR1L, ALOX15B, MEIG1, PARD3B, HK3, FGFR4, H3-3A, XKR9, HMCES, NKD2, CNOT6L, MCM6, GDF3, TPD52L1, C19orf67, NCLN, ARL6, ELFN2, CLCF1, KIF1C-AS1, ZNF689, TCEAL3, TMEM18, ITPRID2,
APOBEC3F, CYBA, AZI2, NFKBID, ODC1, RBMX2, ZNF281, CRISPLD2, MMP23B, LSS, SMIM3, ACRBP, MPPED1, THG1L, D2HGDH, DLGAP4, ARHGAP21, FGF13, HSPD1, AADAT

Decreased expression (97):
PCDHA6 IL21R RIPK4 PTPRQ PCDHA4 OVOL3 CD48 IER5L AOC3 FCRL5 SYCP1 SRL OTX1 SOST ALDH8A1 NWD1 WLS LEF1 PIH1D2 SMIM31 CFAP65 CATIP SFRP5 ALOXE3 MUSTN1
SMIM22 ARMC12 CCDC177 HPX PZP RTN4R COL24A1 ZSCAN2 PPME1 APC NUDT17 FZD9 AK2 NFIX C1QL2 SLC26A7 POLR2J2 HCRT CDCA7 MZF1 ORAI1 TIMM13 IL11 CIMAP3 CYP2U1
PTPN2 LIN28A WSB1 SETD7 AP2B1 IQUB ZDHHC9 LRRC8A DLG1 ABCG4 SLC14A2 HPCAL4 TRMT10B GPR141 TMEM219 GSDME LBHD1 SLITRK3 FYB2 CCDC106 RNASET2 TUFT1 PI15 CYP3A7 S1PR1
C3orf49 LRRC19 VOPP1 CRAMP1 NAA25 CDC20 DYRK4 MEA1 ARID2 THAP4 RPSA2 ABCA3 DGCR2 VRK3 LRRN1 MUC12 PSMD13 SFPQ FHIP2B CBX5 SOWAHC ALKAL1
